Organism: Homo sapiens
Source: Enrichr library LINCS L1000 Chem Pert
Set type: genes differentially expressed after treatment with a drug or compound
Resource: https://clue.io/

Up-regulated or higher (108):
PGAM1, CXCL2, BICD2, TAFAZZIN, AOX1, APOE, HUS1, MOG, KDM4A, INTS9, FOXM1, SYNRG, REEP4, JMJD7, MPZL1, LMO4, PLCE1, TJAP1, PRKG1, OSBPL7, LAMP2, TAPBPL, DLEC1, ALG12, CXCR5,
RB1, FERMT2, PPP2R5D, NPR3, DTL, PKLR, IMPG1, PMP22, PLEKHH3, NEMP1, CAD, YME1L1, ST8SIA2, ITCH, TRAM2, TBC1D1, DYNC1LI2, GABBR2, MARS1, NPRL3, MACF1, PATJ, ZNF10, RABEPK, INO80B,
ACTL7A, TBX10, PRPF18, PODNL1, CDH3, WASHC3, NPR2, TAF6, HUNK, CTNNAL1, KCNJ12, IL15, GFUS, NR0B1, ZBTB24, PTPN21, MAU2, SOS2, CTSL, SIGLEC8, KAT7, SPICE1, NPAS2, ZNF329, CPD,
XPNPEP1, SFRP1, CYP2E1, KERA, DPF2, DNMT1, PPP1R13L, KATNA1, OLFML2B, RASL10A, PTMA, MLN, TCTN1, LETM1, ITGA2B, NPBWR2, DUSP11, SHTN1, CEP76, RHOV, H2BC8, IL16, IDS, RPS6KB1, NPEPL1,
LILRB3, PID1, P2RY13, LDB3, ADGRG1, ZNF407, BNIP3, NR0B2

Down-regulated or lower (26):
- ATP7A (ATPase copper transporting alpha)
- ABCF3 (ATP binding cassette subfamily F member 3)
- CAPRIN2 (caprin family member 2)
- ADCY2 (adenylate cyclase 2)
- GOLPH3L (golgi phosphoprotein 3 like)
- HCG4 (HLA complex group 4)
- DHRS2 (dehydrogenase/reductase 2)
- ZNF91 (zinc finger protein 91)
- HCG4B (HLA complex group 4B)
- CYP2A7 (cytochrome P450 family 2 subfamily A member 7)
- GTSE1 (G2 and S-phase expressed 1)
- PPP2R3C (protein phosphatase 2 regulatory subunit B''gamma)
- H3C11 (H3 clustered histone 11)
- ELK1 (ETS transcription factor ELK1)
- B4GALT7 (beta-1,4-galactosyltransferase 7)
- ASAP3 (ArfGAP with SH3 domain, ankyrin repeat and PH domain 3)
- SZRD1 (SUZ RNA binding domain containing 1)
- ACSBG1 (acyl-CoA synthetase bubblegum family member 1)
- CCDC81 (coiled-coil domain containing 81)
- ARHGAP25 (Rho GTPase activating protein 25)
- BABAM2 (BRISC and BRCA1 A complex member 2)
- KCNJ5 (potassium inwardly rectifying channel subfamily J member 5)
- DPYD (dihydropyrimidine dehydrogenase)
- APRT (adenine phosphoribosyltransferase)
- IKBKE (inhibitor of nuclear factor kappa B kinase subunit epsilon)
- CEP83 (centrosomal protein 83)

Gene set: CPC003 HA1E 24H-rhizocarpic acid-10.0
